OB-44-HO47_0.01uM
Homo sapiens, Harmonizome dataset NIBR DRUG-seq U2OS MoA Box Gene Expression Profiles

Dose=0.01uM (Novartis)

Set type: drug perturbation
Association: gene-drug perturbation associations by differential expression of gene following drug perturbation
Measurement: gene expression by RNA-seq

Increased expression (1):
TIMM8B
